GSE181959 1 V 0 DEXTRAN MOUSE
Mus musculus, Enrichr library RummaGEO DrugPerturbations 2025

Study: GSE181959
Set type: genes differentially expressed after treatment with a drug or compound
Resource: https://rummageo.com/

Up-regulated or higher (120):
Aadat, Aass, Adh5, Adhfe1, Agt, Agxt2, Alb, Aldh6a1, Alpl, Ambp, Apob, Apoh, Asl, Azgp1, Baat, Bcas3, Bco1, Bltp3b, Bmp1, Btd, C8b, Ccdc47, Cd302, Cfb, Cfi,
Clpx, Clu, Col18a1, Crebl2, Crip2, Cry2, Csrp3, Dennd5a, Dnajc12, Dnajc25, Dnase2b, Dpy19l1, Echdc2, Epas1, F10, F12, F7, F9, Fah, Fbp1, Fgl1, Fitm2, Fmo3, Fpgs, Fpr1,
Ftcd, Gc, Gjb2, Grhpr, Grn, Hapln4, Hspb8, Dap, Ifnar2, Igf1, Igfbp4, Itih4, Khk, Kmo, Kng1, Leap2, Mad2l2, Masp1, Masp2, Myo1b, Hrg, Nudt12, Onecut1, Oplah, Osbpl1a,
P4hb, Pck1, Pfkfb1, Pglyrp2, Pgm1, Pla2g12b, Plcb1, Plg, Rbp4, Prok1, Prox1, Psma1, Rgl3, Rnase4, Rora, Rpl3, Sds, Sebox, Sephs2, Serpina10, Serpina12, Serpina7, Serpinf2, Serping1, Shld2,
Shmt2, Slc20a2, Slc38a4, Smlr1, Smoc1, Spryd4, Stk4, Tfr2, Tkfc, Tlcd4, Trh, Tspan4, Ttpa, Ube2e2, Vtn, Wbp1l, Wipi2, Zfand4, Zfp281, Zhx3

Down-regulated or lower (167):
Anxa3, Gnat3, Adamts20, Hpca, S100a16, Scn11a, Rgmb, Myo3a, Atp2a3, Tgfb1i1, Pde3a, Ankrd13a, Coro1a, Ccdc34, Spaca4, Eps8l3, Clgn, S100a14, Mgat4a, Fblim1, Ten1, Thbs4, Tenm2, Atoh1, Slc35a2,
Gng8, Tnfrsf8, Best2, Add1, Ppp1r12a, Vsig10, Usp43, Maoa, Armc3, Trpv6, Mmp2, Entrep2, Lpo, Foxf2, Wls, Trim31, CKMT1B, Nans, Sv2b, Rbp7, Vsig1, Mapre2, Foxl1, Nefl, Tnfrsf11a,
Slc5a7, Hoxa6, Col6a1, Ggh, Myh11, Krt7, Scnn1b, Krt16, Colq, Fcgbp, Armc10, Bnipl, Marveld3, Tspan8, Gpr20, Nfatc4, Tgm3, Crtac1, Spint3, Hepacam2, Hoxa13, Mmp17, Gcg, Arhgef38, Kctd10,
Fgfbp1, Klf5, Lrrc19, Cmas, Krt36, Ldb3, Far1, Mansc1, Ryr3, Slc52a3, Insl5, Hsh2d, Eno3, Atp12a, Baiap2l2, Fndc9, Fam3d, Nccrp1, Ttll6, Tmc4, Bcas1, Serpinb5, Gpa33, Spink4, Ucp2,
Gpx2, Jakmip1, Golph3l, Lrrc26, Hcar1, Hoxb13, Kcnf1, Golm1, Arhgap39, Noxo1, Sox21, Exosc6, Pla2g4f, Traf7, Neurod1, Ccser1, Tpd52, Edn2, Abo, Galnt3, Calb2, Cpne4, Gfus, Tmprss2, Clmp,
Ppy, Tspan1, Agpat1, Ska1, Sack1e, Gpr85, Fgf7, Ctdspl, Syndig1, Sstr1, Tldc2, Kif23, Tnfrsf25, Cdx1, Sostdc1, Oxct1, Pla2g10, Tmprss4, Scnn1g, Hoxa10, Trim36, Cbln2, P2rx2, Wnk4, Pdzd7,
Agr2, Rhbdl2, Ctdsp2, Tagln2, Rep15, Slc66a3, Capn13, H3c1, Ikzf2, Pllp, Pyy, Clca1, Hsd11b2, Vipr2, Krt78, Trpm6, Spdl1
